LJP006 LNCAP 3H-OSI-027-0.12
Homo sapiens, Enrichr library LINCS L1000 Chem Pert

Set type: genes differentially expressed after treatment with a drug or compound
Resource: https://clue.io/

Up-regulated or higher (24):
- CAST (calpastatin)
- CCL5 (C-C motif chemokine ligand 5)
- CDO1 (cysteine dioxygenase type 1)
- CXCL9 (C-X-C motif chemokine ligand 9)
- DAPK1 (death associated protein kinase 1)
- DKK3 (dickkopf Wnt signaling pathway inhibitor 3)
- FBXO21 (F-box protein 21)
- GATA3 (GATA binding protein 3)
- GZMA (granzyme A)
- GZMK (granzyme K)
- HHEX (hematopoietically expressed homeobox)
- HOXA5 (homeobox A5)
- KDM3A (lysine demethylase 3A)
- KRT18 (keratin 18)
- KRT8 (keratin 8)
- LHX2 (LIM homeobox 2)
- MAN2A1 (mannosidase alpha class 2A member 1)
- NELL2 (neural EGFL like 2)
- PBX1 (PBX homeobox 1)
- PLK2 (polo like kinase 2)
- RBP1 (retinol binding protein 1)
- SFRP1 (secreted frizzled related protein 1)
- TF (transferrin)
- TGFBR2 (transforming growth factor beta receptor 2)

Down-regulated or lower (31):
CYP1B1, SLC35F2, DEFB1, EGFR, ALOX5, FGFR2, PEG10, NR4A3, SGCE, S100A9, SMCO4, CAPN1, KLK10, MAL, SLPI, TSC22D1, UBE2E3, FOLR1, AQP1, GLS, DMBT1, TNFRSF21, MUC4, CD47, CSTA,
H1-2, DDIT4, ADD3, KLK11, CD59, CD24
